CPC001 PC3 6H-syrosingopine-10.0
Homo sapiens, Enrichr library LINCS L1000 Chem Pert

Set type: genes differentially expressed after treatment with a drug or compound
Resource: https://clue.io/

Up-regulated or higher (61):
ADH5 AP2B1 AP2S1 APEH APOA1 APOE ARHGAP35 ARL6IP1 ASS1 ATF1 ATP1A1 AURKA BAHCC1 BCKDK BCL10 BEX4 C5 CCR9 CELF2 CERS4 CHRD CLDN7 COCH COIL COX7C
CPA2 CRY2 DDX17 DECR2 DPYSL4 DR1 EMC7 FBXW10B GABRB3 GLMN H2BC8 HNRNPH3 INTS9 KIRREL1 KLK8 KXD1 MAP2K2 MCM3 MEIS3P1 MT1G MTMR7 NABP1 NBR1 NCR3 NOS3
NOTCH1 NQO2 NUP214 OR2B2 PHKB PPP1R14B PRPF40A RAP1GAP RELB RPA2 TNFAIP8

Down-regulated or lower (34):
ACYP2, ADA, ARL6IP4, CACNG4, COMMD4, COX7A2, DCAF7, DCSTAMP, DDRGK1, ECPAS, ERAP1, FDFT1, FN1, GFUS, HOXA10, IL12A, ITIH4, KIAA0319L, KIF14, NCK2, NOX1, NPRL3, NR4A3, NUPR1, NUS1P3,
PLEKHA6, PPP1R7, RASA1, RBFOX1, RECK, RNF39, SNX3, TCTN3, THRA
